# CPC008 HCC515 6H-BRD-K01896723-10.0

Organism: Homo sapiens
Source: Enrichr library LINCS L1000 Chem Pert
Set type: genes differentially expressed after treatment with a drug or compound
Resource: https://clue.io/

Up-regulated or higher (87):
ACSF2, CSF2RA, UCP3, RREB1, PNLIPRP2, LHCGR, WNT7A, CHML, IGHM, RIPOR1, HUNK, ZBTB24, CCNC, ATXN2L, APOE, EID1, TCP11L1, ITGA7, IFNGR1, IGF2R, ATP5PF, KCNA3, ZSCAN32, TGM2, HSPA1L,
ANXA2P2, PPP2R5D, DTNA, NALF2, CYP1A2, RPA1, EDA, AK2, ATP6V0A1, MLN, ZNF512B, NR0B1, NPL, TRPM3, KAZN, ADAMTS7, NOP14-AS1, GCLC, XK, NR4A3, ALG8, FKBP1A, C2CD2L, DRD1, KLHL26,
GJB3, PHC1, IGFALS, KBTBD11, TGFB2, CYBB, ZNF79, CBLB, FRMPD4, COPS7B, OSBPL7, ARHGAP26, NRF1, DICER1, WFDC8, SHTN1, ANKRD12, ASAP2, RGS9, NSUN6, NR0B2, ADARB1, CD4, PLPBP, ANXA2P1,
PPP1R10, NEU2, CIZ1, NPAS2, LAMC3, HAVCR1, C6orf120, KLK13, PKLR, CLTA, IDUA, WSB2

Down-regulated or lower (176):
ABCC6, ABCC8, ABCD2, ABCD3, ABCF1, ABHD2, ABLIM1, ACRV1, ADAM22, ADCY10, ADH5, ADH7, AGRP, AKT3, ALDH6A1, ALX4, AMACR, AMDHD2, ANGPTL2, ANKRD10, ANO1, ANO2, ANXA4, AOAH, AP1M2,
ARG2, ARHGAP25, ARHGAP44, ARID5B, ASGR2, ASIC2, ASMT, ATXN7L1, AUP1, AURKA, B3GALT1, BBS9, BHLHE40, BLTP2, BMAL2, BMP8B, BNIP3L, BSPRY, CA4, CACNB1, CALCA, CALCOCO1, CALU, CASP10, CASP3,
CASP6, CBFB, CCKBR, CCL5, CCN2, CCND3, CCNT2, CCT6A, CCT8, CD6, CD84, CDC42BPA, CENPC, CEP135, CGGBP1, CHTOP, CKB, CLDN11, COG4, COL9A2, COPS7A, COX15, CPSF1, CREBBP, CRLF2,
CSH1, CSNK2A1, CSTF1, CTRL, CYLD, CYP20A1, CYP3A43, CYRIA, DAG1, DCLK2, DEPDC5, DHRS2, DLGAP1, DMAC2L, DNAJA3, DNM1, EED, EGFR, EHD1, EIF1AX, EML3, ENTREP3, ERAP1, ESR1, EVL,
EXOC3, FAM13A, FAM149B1, FBXO38, FCAR, FDFT1, FGF21, FGFR2, FKBP4, FKBP8, FLNB, FOXA2, FOXG1, FOXO1, FUT7, GAS2, GDNF, GJB1, GNA12, GNAS, GNG11, GOSR1, HCFC2, HDAC6, HEG1,
HFE, HIKESHI, HLA-E, HROB, HSD17B11, HTR3B, ICAM1, JMJD6, KHDC4, KIF14, KLHL21, LIPA, LPGAT1, MAP2K5, MELK, METRN, MNAT1, NNT, OXA1L, PCM1, PHGDH, PLSCR3, PPAT, PPIC, PPIL2,
PRPF31, PSME2, PXDC1, RAB3GAP1, RAC2, RAD9A, RASA1, RNMT, RPIA, SGCB, SH3BP5, SKIC2, SLC25A14, SLC35A1, SMNDC1, SMYD3, SPR, SQOR, STAT5B, STUB1, TIMP2, TMCO1, TSR3, VAPB, VIPAS39,
ZNF586
